Organism: Mus musculus (genes given as human orthologs)
Source: Harmonizome dataset GEO Signatures of Differentially Expressed Genes for Gene Perturbations
Set type: gene perturbation
Association: gene-gene associations by differential expression of gene A following perturbation of gene B
Measurement: gene expression by microarray

Increased expression (311):
AARD ABAT ACTR3B ADAM18 ADAR ADI1 AFAP1L1 AIM2 AIRE AKR1E2 ALDH1A1 ALDH1A2 ALX1 AMER2 AMPH ANGPTL4 ANKRA2 AP2M1 APOE ARFGEF3 ARHGAP36 ARHGAP6 ARHGEF28 ARMC8 ASB5
ASPNAT ASTN1 ATP2C2 AXDND1 BARX1 BEND5 BEX4 BMP2 BMP4 BNC1 BRD1 BTBD6 CA1 CA9 CAPN13 CATSPERZ CBLN4 CCDC158 CCDC167 CCDC177 CCK CCNA1 CCNDBP1 CCNY CD34
CDC20B CDC50B CDHR1 CDKN1A CDS1 CFAP263 CFAP52 CHMP2B CHST7 CITED1 CLGN CLU CNGA2 CNKSR1 CPM CRACDL CREG2 CRH CRYBG1 CRYGS CXCL14 CYP2R1 CYYR1 DCAF11 DCHS1
DHX33 DHX38 DLX6 DMKN DMRT2 DMRTA2 DNAJC16 DPY19L4 EFHD1 EGFLAM EIF5 ELMOD1 EN2 ENGASE ENOPH1 EPHB6 EPS8L1 F9 FAM90A1 FBLN7 FBXO2 FCHO2 FGF5 FOXA2 FOXD1
FRRS1 FST G3BP2 GABRR1 GAP43 GBGT1 GFI1 GFUS GK GLIPR1L2 GNAZ GPR180 GSC GTF2A1L HENMT1 HES2 HHIP HLA-DQB1 HLA-E HMX2 HMX3 HNMT HNRNPU HOXB13 HOXD10
HOXD11 HOXD13 IGF1 ILDR2 ISL1 ITM2C KCNE4 KCNK1 KEL KIRREL3 KLF14 KRTAP4-8 LHX1 LHX2 LINGO3 LIPK LMAN1L LMO1 LOC285423 LRRC59 LTF LYSMD3 MAD2L1 MAOB MAP3K5
MAP7D2 MAPK13 MCOLN2 MEF2C MGP MIMS2 MMP1 MMP13 MMP3 MOB2 MPZL2 MPZL3 MRPS16 MSLN MTRF1L MYL6B MYNN MYO16 MYOM1 NAP1L3 NAP1L5 NAT10 NDUFAB1 NKX2-2 NKX2-3
NKX2-5 NME1 NMU NMUR2 NPRL2 NPTX1 NRK NRROS NUDT3 NYNRIN OGFR ONECUT2 OPN1SW OSR2 OTX2 PAQR9 PBDC1 PDK1 PDZK1IP1 PENK PERP PGD PGM5 PHAX PITX1
PLVAP PPP1R1A PROM1 PRRG3 PRSS12 PTH1R PTPN22 RAB3B RAMP3 RARRES1 RBBP4 RBL2 RBP4 RCAN2 REXO4 RHPN2 RIBC2 RIPK4 RIPPLY2 RNASE1 RORB RPL3 RPL36AL RSPO1 RUFY3
RUNDC3B SALL3 SCARA3 SCUBE3 SEPTIN3 SERINC2 SERPINA7 SET SFRP1 SHANK3 SHE SHTN1 SLC12A3 SLC14A1 SLC16A2 SLC22A12 SLC35F3 SLC52A3 SLC71A1 SLCO4A1 SMAGP SORL1 SOX2 SP8 SPARC
SPARCL1 SPATA4 SRPRB SSB SSR4 STK26 STMN2 SUSD1 SUSD5 TAF9 TAL1 TBX1 TBX20 TCF19 TFAP2B TFAP2E TLCD1 TLX1 TM2D3 TM6SF1 TMEM178A TMEM190 TMEM51 TMPRSS11F TNFSF4
TNR TOPORS TPH2 TRIM23 TRO TRPV4 TSPAN13 TTC33 TUBA8 TYW1 UBE2N ULK1 UNC13B URM1 USF2 USP10 VGF VIPR2 WIF1 WT1 XBP1 XPNPEP1 YBX3 ZBTB39 ZDBF2
ZFP92 ZIC2 ZIC5 ZMYM2 ZMYND8 ZNF251 ZNF322 ZNF334 ZNF407 ZNF445 ZNF467

Decreased expression (160):
AASDHPPT, ACTB, APBA1, ASPN, BRD2, BSDC1, C8A, CAMK1, CCDC28B, CDC27, CDH9, CDYL, CEBPZ, CFLAR, CHRAC1, CKAP4, CNMD, CRYBA4, CSE1L, CSGALNACT1, CTSH, DDX28, DENND4C, DHCR24, DNAJC3,
DNAJC8, EBP, EFNB2, EIF4G1, EIPR1, ELP1, EMC10, ENDOG, EPS15, ESR2, EZH2, FAM185A, FAR1, FBXO32, FECH, FFAR4, FGF23, FIBIN, FNIP1, FOXJ1, FREM1, FXR1, G2E3, GABARAP, GATAD2B,
GCGR, GIT2, GLT8D1, GMDS, GOT2, GSTM1, H2BC18, HCFC2, HMOX2, HSD17B11, IMPDH2, IPPK, IRAK1, IWS1, KAZALD1, KCNA5, KCNU1, KCTD18, KDM3B, KLHL17, KLKB1, KRT25, KYAT1, LALBA, LMOD1,
LRRC66, LY6E, MACROD1, MAPK6, MBNL2, MCM10, MEPE, MIX23, MRPL20, MRPL47, MTFR1L, NDUFAF3, NEIL1, NEUROD6, NPM1, NPY1R, NRSN1, NSMCE4A, NUP188, NUSAP1, PA2G4, PAQR6, PDCD2L, PFDN5, PHETA2,
PIN1, PIWIL2, POF1B, POLD1, POLE4, POLI, PON1, PPP1R3E, PRL, PROP1, PTGES3, RAB22A, RAB37, RAD1, RARA, RASSF6, RCOR1, RRAGC, RS1, RUVBL1, SCYL1, SEPTIN12, SIGLEC8, SLC38A6, SLC39A11,
SLC9A6, SMC4, SMC6, SNRK, SPPL2B, SRD5A3, SRSF4, STMN4, STX3, SUDS3, TLE3, TM9SF4, TMEM39A, TMEM44, TMOD4, TOP3A, TRIML1, TRIT1, TRPC6, TSN, TSPAN17, TTC7B, UBQLN3, UMPS, UPF3A,
USP31, VIM, VPS45, VPS53, ZBED3, ZCCHC4, ZDHHC5, ZNF112, ZNF516, ZSCAN26

Set: Ezh2_KO_GDS3765_515_mouse_Primary preadipocyte cultures
Study: GDS3765
Link: http://www.ncbi.nlm.nih.gov/geo/query/acc.cgi?acc=GDS3765
